# L-Thyroxine (sodium salt pentahydrate)_HCT15

Organism: Homo sapiens
Source: Harmonizome dataset Tahoe Therapeutics Tahoe 100M Perturbation Atlas
Set type: drug perturbation
Association: gene-drug perturbation associations by differential expression of gene following drug perturbation
Measurement: gene expression by RNA-seq

L-Thyroxine (sodium salt pentahydrate) perturbation in HCT15 cell line (Tahoe Therapeutics)

Increased expression (100):
- NDRG1 (N-myc downstream regulated 1)
- GBE1 (1,4-alpha-glucan branching enzyme 1)
- P4HB (prolyl 4-hydroxylase subunit beta)
- P4HA1 (prolyl 4-hydroxylase subunit alpha 1)
- ERRFI1 (ERBB receptor feedback inhibitor 1)
- GOLGA4 (golgin A4)
- ERO1A (endoplasmic reticulum oxidoreductase 1 alpha)
- VEGFA (vascular endothelial growth factor A)
- ESYT2 (extended synaptotagmin 2)
- HSP90B1 (heat shock protein 90 beta family member 1)
- FHIP1A (FHF complex subunit HOOK interacting protein 1A)
- HELZ (helicase with zinc finger)
- BNIP3L (BCL2 interacting protein 3 like)
- HILPDA (hypoxia inducible lipid droplet associated)
- RBPJ (recombination signal binding protein for immunoglobulin kappa J region)
- B2M (beta-2-microglobulin)
- DDIT4 (DNA damage inducible transcript 4)
- SLC2A3 (solute carrier family 2 member 3)
- PFKFB4 (6-phosphofructo-2-kinase/fructose-2,6-biphosphatase 4)
- UBA6 (ubiquitin like modifier activating enzyme 6)
- WDR45B (WD repeat domain 45B)
- PLOD2 (procollagen-lysine,2-oxoglutarate 5-dioxygenase 2)
- RNMT (RNA guanine-7 methyltransferase)
- TMF1 (TATA element modulatory factor 1)
- ENO1 (enolase 1)
- RPL3 (ribosomal protein L3)
- HOOK2 (hook microtubule tethering protein 2)
- RNF24 (ring finger protein 24)
- SRP54 (signal recognition particle 54)
- RAB6A (RAB6A, member RAS oncogene family)
- MXI1 (MAX interactor 1, dimerization protein)
- ACBD3 (acyl-CoA binding domain containing 3)
- WAC (WW domain containing adaptor with coiled-coil)
- GAPDH (glyceraldehyde-3-phosphate dehydrogenase)
- SEC24A (SEC24 homolog A, COPII component)
- FAM117B (family with sequence similarity 117 member B)
- FAM162A (family with sequence similarity 162 member A)
- ANKRD37 (ankyrin repeat domain 37)
- HSPA8 (heat shock protein family A (Hsp70) member 8)
- LMAN1 (lectin, mannose binding 1)
- PGM3 (phosphoglucomutase 3)
- ARFGEF3 (ARFGEF family member 3)
- FNIP1 (folliculin interacting protein 1)
- SETD5 (SET domain containing 5)
- ARRDC3 (arrestin domain containing 3)
- PRKRIP1 (PRKR interacting protein 1)
- MATR3 (matrin 3)
- SERPINB1 (serpin family B member 1)
- INSIG2 (insulin induced gene 2)
- SRRM1 (serine and arginine repetitive matrix 1)
- ENO2 (enolase 2)
- NUP58 (nucleoporin 58)
- BRD2 (bromodomain containing 2)
- EEF2 (eukaryotic translation elongation factor 2)
- SUPT6H (SPT6 homolog, histone chaperone and transcription elongation factor)
- PDGFA (platelet derived growth factor subunit A)
- SNX3 (sorting nexin 3)
- ZFC3H1 (zinc finger C3H1-type containing)
- PDK3 (pyruvate dehydrogenase kinase 3)
- WASF2 (WASP family member 2)
- RPS18 (ribosomal protein S18)
- TMEM65 (transmembrane protein 65)
- PLAUR (plasminogen activator, urokinase receptor)
- TTC3 (tetratricopeptide repeat domain 3)
- COG6 (component of oligomeric golgi complex 6)
- ITGB1 (integrin subunit beta 1)
- RAB18 (RAB18, member RAS oncogene family)
- PDXDC1 (pyridoxal dependent decarboxylase domain containing 1)
- HNRNPDL (heterogeneous nuclear ribonucleoprotein D like)
- TSC22D2 (TSC22 domain family member 2)
- SFXN1 (sideroflexin 1)
- UBC (ubiquitin C)
- CDK18 (cyclin dependent kinase 18)
- RIOK3 (RIO kinase 3)
- ZNF160 (zinc finger protein 160)
- LOC112694756 (uncharaterized LOC112694756)
- GPC5 (glypican 5)
- BHLHE40 (basic helix-loop-helix family member e40)
- RUNX1 (RUNX family transcription factor 1)
- ADM (adrenomedullin)
- TANC2 (tetratricopeptide repeat, ankyrin repeat and coiled-coil containing 2)
- BPNT2 (3'(2'), 5'-bisphosphate nucleotidase 2)
- DIAPH1 (diaphanous related formin 1)
- AP3S1 (adaptor related protein complex 3 subunit sigma 1)
- RPS2 (ribosomal protein S2)
- RPL21 (ribosomal protein L21)
- HERC3 (HECT and RLD domain containing E3 ubiquitin protein ligase 3)
- TPM3 (tropomyosin 3)
- MIMS1 (mitochondrial inner membrane structural 1)
- PPP1R15A (protein phosphatase 1 regulatory subunit 15A)
- HM13 (histocompatibility minor 13)
- SEPTIN7 (septin 7)
- HSPA9 (heat shock protein family A (Hsp70) member 9)
- ATF4 (activating transcription factor 4)
- GALNT3 (polypeptide N-acetylgalactosaminyltransferase 3)
- NPEPPS (aminopeptidase puromycin sensitive)
- TM9SF2 (transmembrane 9 superfamily member 2)
- HERPUD1 (homocysteine inducible ER protein with ubiquitin like domain 1)
- PPP1CB (protein phosphatase 1 catalytic subunit beta)
- HMGA1 (high mobility group AT-hook 1)

Decreased expression (100):
- AHNAK (AHNAK nucleoprotein)
- FAT1 (FAT atypical cadherin 1)
- TXNRD1 (thioredoxin reductase 1)
- RAD51B (RAD51 paralog B)
- IMMP2L (inner mitochondrial membrane peptidase subunit 2)
- HSPA5 (heat shock protein family A (Hsp70) member 5)
- TMSB10 (thymosin beta 10)
- LRBA (LPS responsive beige-like anchor protein)
- TENM3 (teneurin transmembrane protein 3)
- ARL6IP1 (ARL6 interacting reticulophagy regulator 1)
- SMYD3 (SET and MYND domain containing 3)
- MKI67 (marker of proliferation Ki-67)
- APBB2 (amyloid beta precursor protein binding family B member 2)
- PRELID2 (PRELI domain containing 2)
- HNRNPA2B1 (heterogeneous nuclear ribonucleoprotein A2/B1)
- MED13L (mediator complex subunit 13L)
- SCD (stearoyl-CoA desaturase)
- VCL (vinculin)
- EIF4G3 (eukaryotic translation initiation factor 4 gamma 3)
- ANKRD11 (ankyrin repeat domain 11)
- ANK3 (ankyrin 3)
- HNRNPH1 (heterogeneous nuclear ribonucleoprotein H1)
- NFAT5 (nuclear factor of activated T cells 5)
- MBD5 (methyl-CpG binding domain protein 5)
- ZFAND3 (zinc finger AN1-type containing 3)
- JMJD1C (jumonji domain containing 1C)
- SLC38A2 (solute carrier family 38 member 2)
- GPHN (gephyrin)
- EZR (ezrin)
- FHIT (fragile histidine triad diadenosine triphosphatase)
- PATJ (PATJ crumbs cell polarity complex component)
- SPIDR (scaffold protein involved in DNA repair)
- FAF1 (Fas associated factor 1)
- VPS13B (vacuolar protein sorting 13 homolog B)
- NQO1 (NAD(P)H quinone dehydrogenase 1)
- ANKRD17 (ankyrin repeat domain 17)
- PTMA (prothymosin alpha)
- TCF12 (transcription factor 12)
- SERINC5 (serine incorporator 5)
- DSCAM (DS cell adhesion molecule)
- FRMD5 (FERM domain containing 5)
- NF1 (neurofibromin 1)
- RERE (arginine-glutamic acid dipeptide repeats)
- ZC3H12B (zinc finger CCCH-type containing 12B)
- CENPF (centromere protein F)
- CTNND1 (catenin delta 1)
- RAD21 (RAD21 cohesin complex component)
- LPP (LIM domain containing preferred translocation partner in lipoma)
- TMTC2 (transmembrane O-mannosyltransferase targeting cadherins 2)
- ACTG1 (actin gamma 1)
- BPTF (bromodomain PHD finger transcription factor)
- DLG1 (discs large MAGUK scaffold protein 1)
- ASH1L (ASH1 like histone lysine methyltransferase)
- MYO9A (myosin IXA)
- UBE2E2 (ubiquitin conjugating enzyme E2 E2)
- RPL35A (ribosomal protein L35a)
- CALM2 (calmodulin 2)
- TPT1 (tumor protein, translationally-controlled 1)
- KDM4C (lysine demethylase 4C)
- PRRC2B (proline rich coiled-coil 2B)
- RPS24 (ribosomal protein S24)
- DDX5 (DEAD-box helicase 5)
- PABPC1 (poly(A) binding protein cytoplasmic 1)
- HNRNPU (heterogeneous nuclear ribonucleoprotein U)
- SLCO1B3 (solute carrier organic anion transporter family member 1B3)
- ERBIN (erbb2 interacting protein)
- N4BP2L2 (NEDD4 binding protein 2 like 2)
- POLR2A (RNA polymerase II subunit A)
- LARP4B (La ribonucleoprotein 4B)
- MON2 (MON2 regulator of endosome-to-Golgi trafficking)
- SON (SON DNA and RNA binding protein)
- ACBD6 (acyl-CoA binding domain containing 6)
- YWHAE (tyrosine 3-monooxygenase/tryptophan 5-monooxygenase activation protein epsilon)
- EHBP1 (EH domain binding protein 1)
- CDC42BPA (CDC42 binding protein kinase alpha)
- STRN3 (striatin 3)
- MKLN1 (muskelin 1)
- KLF12 (KLF transcription factor 12)
- ANKHD1 (ankyrin repeat and KH domain containing 1)
- PTK2 (protein tyrosine kinase 2)
- CDK12 (cyclin dependent kinase 12)
- APP (amyloid beta precursor protein)
- CARD16 (caspase recruitment domain family member 16)
- SUMF1 (sulfatase modifying factor 1)
- NFIA (nuclear factor I A)
- HMGB2 (high mobility group box 2)
- ACTN4 (actinin alpha 4)
- DYNC1H1 (dynein cytoplasmic 1 heavy chain 1)
- SATB2 (SATB homeobox 2)
- PARD3 (par-3 family cell polarity regulator)
- SCAPER (S-phase cyclin A associated protein in the ER)
- KRT8 (keratin 8)
- NIPBL (NIPBL cohesin loading factor)
- SMC4 (structural maintenance of chromosomes 4)
- PAN3 (poly(A) specific ribonuclease subunit PAN3)
- POU2F1 (POU class 2 homeobox 1)
- EXOC4 (exocyst complex component 4)
- SCLT1 (sodium channel and clathrin linker 1)
- TNPO1 (transportin 1)
- CSDE1 (cold shock domain containing E1)
